# Isogenic Kp Brg1 Kpb GSE154266 1

Organism: Mus musculus
Source: Enrichr library RNAseq Automatic GEO Signatures Mouse
Set type: genes differentially expressed between conditions of a GEO RNA-seq study

Up-regulated or higher (250):
6430548M08Rik, Aaas, Ablim1, Adgrl1, Aif1l, Amdhd1, Amigo2, Ank1, Ankrd35, Apcdd1, Aqp5, Arhgap8, Asic1, Atad2, Atp11a, Avpi1, Axin2, Azin2, Bbip1, BC055324, Bcl2, Bgn, Birc5, Bmp4, Brip1,
C77370, Calm1, Ccdc68, Cd109, Cdkn2d, Cdon, Cebpa, Cecr2, Cenpf, Cep55, Ces1g, Ces3a, Cfh, Chl1, Chtf18, Cnnm2, Col11a1, Col4a6, Cp, Cracdl, Crybg3, Dchs2, Depdc1a, Dipk2a, Dlx4,
Dmbt1, Dnph1, Dpysl3, E2f2, E2f7, Eml6, Eomes, Ethe1, Eya1, F3, Fam111a, Fam234a, Fam3c, Fanca, Fbxl16, Fbxo2, Ffar4, Fgfr1op2, Fkbp2, Gclc, Gdf7, Gins4, Gli1, Gm13237, Gm1972,
GM21967, Gpat4, Gpr153, Gtse1, Hapln4, Hat1, Hltf, Hmgb2, Hmgn2, Hmgn3, Hoxc4, Hoxc5, Hoxc6, Hps3, Hs6st2, Ido2, Ifitm1, Il33, Ildr2, Impa1, Incenp, Insig2, Iqgap2, Jam2, Kcnmb4,
Kif14, Kif15, Kif20b, Kif21a, Kif22, Kifc1, Kirrel3, Klhdc8a, Klhl23, Kyat3, Lamc3, Lbx1, Lgr5, Lifr, Lrfn3, Lrp4, Mad2l1, Map3k14, Marveld1, Mbnl3, Mcm3, Mcm5, Mctp1, Metrn, Msln,
Msrb3, Nacc2, Naip2, Nanos1, Nav3, Ncapd3, Ncapg2, Ndnf, Neil3, Neto2, Nexn, Nnat, Notum, Npr1, Nptxr, Tec, Olfml3, Osmr, Osr1, Osr2, Otx1, P2ry1, P3h2, Pard3b, Pax2,
Pax3, Pbdc1, Pcdh19, Pcgf5, Pcolce, Pcx, Pdlim4, Pdx1, Pgap4, Pir, Plaat3, Plekhf1, Plxna2, Pmfbp1, Pole2, Rbp4, Pou2af3, Ppfibp2, Prkca, Pros1, Prr5, Pth1r, Ptprd, Ptprm, Rab3il1,
Rab6b, Racgap1, Radil, Rasl11a, Rassf3, Rbl1, Rbm20, Rfx2, Rnf43, Rtn4rl2, Scara5, Sec14l1, Sectm1b, Sgk3, Sgms1, Shroom3, Sim2, Sipa1l2, Six1, Six3, Gda, Slc35g1, Slc43a3, Smc3, Socs3,
Spata13, Spc24, Spc25, Spcs3, Spry1, Spry3, Sptb, St6galnac2, Stra6, Syce2, Syp, Syt1, Syt11, Tap2, Tars3, Tbcel, Tbx2, Tfeb, Tgfbr2, Tgm2, Timeless, Tln2, Tmeff2, Tmem109, Tmem237,
Tmem267, Tmem64, Tnfrsf11a, Top2a, Tpm2, Traip, Trak2, Trim71, Trpm3, Trpm6, Tspan17, Tuba1b, Tubb4b, Uhrf2, Vcan, Vegfc, Wif1, Wnt10a, Wnt6, Wnt7b, Zdhhc15, Zfp1008, Zfp367, Zfp503, Zic2

Down-regulated or lower (250):
Aim2, Wfs1, Abcc3, Txnip, Cyfip2, Acan, Col6a1, Apobr, Cald1, Ccdc9b, Bin1, Emp2, Sox13, Clmn, Krt23, Pdlim1, Sema4d, Bmp7, Spint1, Angptl2, Cpeb2, Trf, Ltbp3, Khdrbs3, Nbl1,
Tmcc2, Afap1, Fxyd5, Acsbg1, Ctse, St6gal1, Shf, Sel1l3, Map2, Gpr149, Zfp532, Ifi204, Smoc2, Eps8l2, Pilra, Bcam, Epn3, Chst15, Rps6ka2, Ppargc1a, Add2, Dsp, Tnfaip2, GM20425, Nes,
Atp8a1, Tiam1, Ndp, Pde1b, Pacrg, Krt7, Rin2, Ecm1, Foxred2, Apoc2l, P3h4, Sec16b, Gpc6, Fkbp10, Smad9, Ica1, Scn5a, Fgfrl1, Tnfrsf26, Cnksr2, Arap3, Plekho1, Cyba, Mycl, Klhl13,
Lepr, Lad1, Cpn1, Efnb1, Peg10, Efcc1, Dhrs3, Cdh17, Slc9a2, Tmlhe, Hnf4a, Sspn, C130074G19Rik, Fsd1, Sned1, Tgfa, As3mt, Fut4, Lefty1, Podxl, Ppp1r9a, Pdxk, Epb41l4b, Basp1, Pkhd1l1,
Anks1b, Ckap4, Thsd4, Nradd, Srgap3, Sema5a, Cldn6, Bhlhe41, Plxna4, Afap1l1, Lrig3, Prag1, Prss12, Qrfp, Smpdl3a, Rnf128, Pgf, Ggta1, Wnt5a, Ogdhl, Zfp334, Dglucy, Cadps, Unc13b, Tafa5,
Chrm4, Lsr, Rtl8b, Rapgef4, Ly6e, Sema3a, Smarca1, Fbln1, Plscr2, Sardh, Ctsl, Tshz2, Kcnab1, Tnfrsf22, Sack1g, Greb1, Sack1f, Pear1, Rps6ka6, Rorc, Acsl6, Cldn2, Anpep, Fbn1, Zfp697,
Krt20, Arhgef5, Adgrf5, Sdc3, Lgals9, Tnfrsf23, Bcar3, Tecpr1, Npr2, Marcks, Misp, Pilrb1, Slit2, Tdrkh, Lyplal1, Jag2, Frrs1, Evl, Uggt2, Pitpnc1, Itga5, Zfp518b, Cited2, Trp53inp1, Dock4,
Clip3, Cdyl2, Pogk, Far1, Gatm, B3galnt1, B4galnt4, Wtip, Fn1, Pgm5, Piezo2, Slfn5, Palmd, Foxg1, Smarca4, Onecut2, Sh3tc1, Nid1, Klhl1, Capg, Cubn, Shc2, Myo15b, Adora2a, Nhsl1,
Megf10, Procr, Sorcs2, Pcdh9, Fut8, Pak1, Mtcl2, Tns4, Ttyh2, Pdgfb, Eml1, Myo5b, Tspan7, Smoc1, Zfhx4, Tmem171, Sox12, Id2, Poglut1, Eeig1, Sox9, Pcdh1, Ccn5, Cep170b, Nrxn1,
Jag1, Hook1, Prkcd, Itga3, Ptgfrn, Dmd, Sgce, Rab7b, Fermt1, Sh2d1b1, Mlph, Ptprn, Palld, Perp, En1, Trps1, Fzd4, Cotl1, Gucy1a2, Rgl1, Pik3ap1, Myrf, Glul, Gpd1, Ca2

Study: GSE154266
